Ivabradine (hydrochloride)_LoVo
Homo sapiens, Harmonizome dataset Tahoe Therapeutics Tahoe 100M Perturbation Atlas

Ivabradine (hydrochloride) perturbation in LoVo cell line (Tahoe Therapeutics)

Set type: drug perturbation
Association: gene-drug perturbation associations by differential expression of gene following drug perturbation
Measurement: gene expression by RNA-seq

Increased expression (100):
RPS12, NPM1, PTMA, RPL3, HSP90AB1, RPL37A, RPS3, HSP90AA1, POTEF, DSPP, EIF4B, PPFIBP1, ENO1, RPS17, PCBP2, PRELID2, EZR, RPS8, UACA, RPL4, HNRNPA1, DNAJC5, MYH9, YWHAZ, RPL31,
HSP90B1, ITPRID2, HNRNPU, RPL37, RPL23, PPARG, ACTG1, MYL6, SFPQ, YBX1, AHNAK, RAD51B, FRMD5, SET, SYNE2, IGF2BP2, MCL1, ANXA11, ANP32B, RPS27A, P4HA1, HNRNPR, AFDN, IL1RAPL1, HSPD1,
RPLP2, MGAT5, CALR, RPS7, TPM3, RPS19, RPL14, HSPA8, CD46, ZNF292, TMSB10, RPL26, ADD3, MYO6, SREK1, PTEN, KTN1, PDIA6, MED13L, EIF4A1, IGF1R, FHIT, GIGYF2, PDE4D, SLK,
PTPN12, CENPF, GBE1, MAML2, UBA6, CDC42SE2, NAP1L1, LRBA, RERE, RPL27, RPL9, GPRC5A, BNIP3, CDK19, KRT18, RNF145, CSDE1, KIF16B, TNIP1, TAF15, ABHD17C, RPS14, LIMCH1, RALGPS2, ITGB4

Decreased expression (100):
GAPDH EPS8 SLC7A11 CD55 LMO7 MYO1E MDM2 ARIH1 RPLP0 TJP1 ZC3HAV1 ASNS IARS1 RAP1B SHROOM3 GFPT1 HSPA5 SLCO1B3-SLCO1B7 SLC38A2 RPS6 OXSR1 PTPRB FLNB RIGI CYSTM1
LOC112694756 SP100 PALLD NCOA7 ITGA2 B4GALNT3 RAB7A EEF1G NT5C2 PTPRK PLSCR1 VCL MON2 TRIM2 TNFRSF10B PDIA3 TAF1D GDF15 RIMKLB HDLBP WARS1 SLCO1B3 CCNI LAMA4 CCND2
PRSS3 AHCYL2 GARS1 TXNRD1 ERO1A PPP3CA TC2N CLDN4 EGR1 MX2 RNF213 PPP1CC SQSTM1 MTHFD1L NEDD4L ATF6 UBC ARF1 UBE2H SLC7A1 FBXO11 RPL8 INO80 TNFRSF21 YBX3
MYO1D SPTBN1 STAT1 TRIM31 VDAC1 HMGA1 USP15 BPTF IQGAP1 ANKHD1 PHLDA1 DSG3 FTH1 RRBP1 PDLIM5 CCNG1 EXT1 CARS1 ATP5F1B TRIM56 SERPINB1 SEC31A RPS16 NOSTRIN CUX1
